# NIPAL3

Organism: Homo sapiens
Source: CM4AI KOLF21J CRISPRi Gene Perturbation Atlas, Harmonizome

Up-regulated genes (270):
THBS3 CPO PRSS57 METTL21C PSMA7 CLEC4C FAM153A WFDC11 NMRK2 C13orf46 SNAPC3 GCSAM FAM120A ICAM4 RIPK4 PIGR CFAP99 SYTL4 USP3 SPARCL1 GBX1 C2CD4B FPGT RTL5 CD53
ZCCHC12 P2RY12 RNF103 PDXDC1 SLC27A2 RNF227 TLR4 SPDL1 SH3TC2 RASGRP3 DNASE1L3 OCM2 CD226 CMBL EFCAB3 SYTL5 ADRA1B ZBED3 CCDC107 RAB7B DHH SLC12A2 LRP6 HYDIN B4GALNT1
RNF32 OPRK1 SAA1 RNF123 MUCL1 TRPM1 MPL SHE DUSP1 DUOXA1 NPFF PLCL1 PRSS51 TRMU PPP1R3A ZNF705D TVP23C RAD21L1 RFPL2 ST6GALNAC2 ANKRD2 TBC1D21 UBE2QL1 ITIH2 HEPN1
BARHL1 ACOD1 ADIG SYCP3 C1orf141 LRRC25 THSD8 MSLN SNX10 PCSK1 GLA GUCY2D MEOX1 PCDHB10 SHISA8 LRRC57 CHTF8 DUXB CLCNKB ALAS2 AP2A2 APOL1 MYLK2 KRTAP13-4 BTN1A1
SP100 MOBP PIK3C2G ABCB11 ACTL8 PLA1A IL9R AKAP14 PTPRQ ZFP57 MEIKIN ZNF143 TF EDN1 RASA4B DNAJC22 CNTF FAM217A ARHGAP36 STUM DYNC2H1 SPATA25 IGFL4 SLC36A3 ITPRID1
TLR2 ETV2 GBP4 EZHIP B4GALNT2 BCAM MEAK7 PAX2 SLC6A4 RNF39 RSPO3 ANXA13 OR10K1 GAB2 NUDT1 KRTAP5-7 OR2L13 RSPH4A ERFE PRAP1 OR52N2 SLC5A8 IL16 TWIST1 PAQR7
SKOR1 KISS1 OR2D3 LANCL3 TEX38 UNC93A PCP2 CTXND2 CPLANE2 POMC ADAMTSL5 SCT TTI1 GPR183 SIM2 THRSP TFEC TMPRSS13 SPRR2A ROBO2 NRN1 TRIM23 EMP1 SCNN1B SLC36A2
SELENOI SMIM38 RIIAD1 POTEJ KCNH3 PGM2 BHLHA9 CAMK2A RHCG MUC5B IL22RA1 SNED1 RND1 OSTF1 IZUMO1 LOC114841035 TMIE PGA5 SPINT4 GIPC3 SLC37A2 CYP2E1 LMX1B NOTUM RAG1
DXO C17orf114 ALX4 CALM2 ABCG8 C22orf31 TCF21 SEC14L4 EVI2A CXCR4 MRPL37 ART1 KLK7 DKK1 LRRK2 CXCR5 KCNK4 NMUR2 PXDC1 DUXA DLX4 ANKRD46 KMO PIWIL1 P2RY6
SERPINB3 TBX22 TMEM190 CFAP53 TMEM119 NPIPB5 CRIP1 SPEGNB TMPPE UBA7 BSND TEX12 UPF2 RRH TPPP2 DSG3 ROPN1 CDR2 BSG TMEM86A TLR5 H2BC3 SDSL CXCL13 LUZP1
GJA9 AMBP GJA3 CXCL1 DYTN MCOLN1 HUS1B CAPN12 PARP3 ACADL C1QTNF2 KCNT1 SLPI TEX48 UGT2B4 NXPE2 NXPH4 CACNG3 KLHL31 NMBR
